Gene list: Basic predicted targets circrnas information, PMC6657977 (Table1)
Species: Homo sapiens
Database: Enrichr library Table Mining of CRISPR Studies
Study: PMC6657977
Set type: hits from tables of published CRISPR screens

Genes (11):
- AGAP1 (ArfGAP with GTPase domain, ankyrin repeat and PH domain 1)
- PIK3C2A (phosphatidylinositol-4-phosphate 3-kinase catalytic subunit type 2 alpha)
- ZMYM4 (zinc finger MYM-type containing 4)
- PPP1CB (protein phosphatase 1 catalytic subunit beta)
- HEMGN (hemogen)
- ABCA1 (ATP binding cassette subfamily A member 1)
- NSD3 (nuclear receptor binding SET domain protein 3)
- PSMA6 (proteasome 20S subunit alpha 6)
- CAMSAP2 (calmodulin regulated spectrin associated protein family member 2)
- TMEM245 (transmembrane protein 245)
- FMO5 (flavin containing dimethylaniline monoxygenase 5)
